NT5DC1
Homo sapiens, Harmonizome dataset CM4AI KOLF21J CRISPRi Gene Perturbation Atlas

5'-nucleotidase domain containing 1. While the exact function of the protein encoded by this gene is not known, it belongs to the 5'(3')-deoxyribonucleotidase family. [provided by RefSeq, May 2010] (NCBI Entrez Gene Database, 221294)

Set type: gene perturbation
Association: gene-gene perturbation associations by differential expression of gene A following perturbation of gene B
Measurement: gene expression by RNA-seq

Increased expression (239):
GABRD, EPHA10, DBH, RAG1, MCHR1, DRICH1, WNT3A, TMEM139, ALDH3B1, TCIRG1, WFDC8, SCGN, TIGD4, WBP2NL, SCRT2, KLHL35, DNAI2, TMOD4, ALAS2, STRC, TTC29, MS4A15, DNAAF8, SPINK14, PRR22,
MS4A4A, KLRK1, CELF6, RGPD1, NOA1, ARRDC2, VWA5B2, NPAP1, TMEM121, IZUMO1, GMNC, HNF4A, SBK3, SIX2, TMEM217, ARID3C, SLC5A1, HLX, CX3CL1, RFPL2, PERM1, TNFSF13, GJB2, TNFSF10, ADH1A,
LRRC52, PDE7B, CCDC62, CXorf65, SLC25A41, AKR1C2, ADRB2, MUC6, CRB1, ZFP57, C9orf152, RAX, F7, HSD3B1, ACKR5, SMIM40, ALPG, DEFB108B, CES4A, OTOS, GBP2, UNC93A, ALX4, SPEM1, PLCZ1,
DEPP1, CALHM5, TEX13C, DRC5, SLC67A1, LRRC8C-DT, DEFB109B, C4orf54, MDFIC2, GREP1, OR52P1, LHFPL7, CLEC20A, RSPH4A, ANO3, KCNAB3, OR2A12, SIM2, PTP4A1, ANXA13, ANXA10, GOLGA6L4, C3orf80, LGALS7B, PRB2,
TLR6, LYLDT1, S100G, NEURL3, FOXC2, XKR3, LAMA4, GATA6, TUBA4B, LRRC73, PABPC1L2B, SAMD15, PLB1, RAB41, PRR15L, BTNL2, CPSF4L, JSRP1, RNASE11, GOLGA6C, HTR1E, TAF7L, CLEC4C, PSKH2, FAM209B,
PIK3IP1, LCT, ALOX5AP, KIF4B, IL12A, GNG8, PRF1, PCDHGB4, GLYATL3, KCNK4, CLIC3, CLIC5, C2CD4B, AGXT2, LYL1, NT5DC4, PRTN3, CA5A, SLC38A8, CDH22, LMAN1L, SERPINB3, SMPD3, SMPD1, GOLGA8R,
PTPN22, PTPN20, MS4A7, GRIN3A, THBD, PHACTR1, ANKS4B, KLK11, EGR2, ZFP92, KLK5, PRPH, HLA-DQB2, TRPM5, SOST, RFX6, ZBED6, GYS2, CD8B, TWIST1, CACNA2D4, KCNH3, LOC105378220, KRTAP5-2, MYL4,
APOA5, TGM6, SLX1A, TMEM86B, INCA1, EPX, SLC10A6, POTEF, PNOC, CYP2C19, TIGD3, NPIPA3, C5AR2, CCDC89, SNAI2, APOL3, GET4, NUTM2G, CYGB, NOTCH2NLC, ETF1, RLIG1, SPATA24, CARMIL2, ACOT1,
AGAP1, TSC22D3, PIGO, CCNY, TNFRSF10D, NAP1L5, TMEM178B, THAP8, RTN4R, FLYWCH1, TACSTD2, DHRS13, PHF10, ZNF551, AKAP5, AP4M1, ANKS3, LIPT1, ANKRD16, ZNF12, MEGF11, HSPA9, ADRA1D, DHX36, RPGRIP1,
HINT3, CCDC152, MICAL3, FHL1, OXSM, KLHL10, PIEZO2, ASMT, ATP2A1, NDUFA3, POC5, SLC43A3, ABHD17C, AGBL3

Decreased expression (102):
TLR3, ANGPT4, IQSEC3, HSD17B3, THRSP, CRYL1, EDN1, MUC1, CPB2, TMEM129, EBF2, MPL, OR9Q1, LGALS1, POTEJ, CYP27B1, GALNT9, CD8A, PPP1R3C, MST1R, AGTR1, PCP4L1, RSPH14, PFN4, TFPI,
OR1F1, NT5DC1, HHEX, RAMACL, LOX, SLC11A1, PIGH, LPAR6, RHOB, CBS, CDK5, SLC36A1, CCAR1, MIXL1, BCO2, IL17D, SDR42E1, MYO10, TSPAN13, ZNF2, PBX2, ZUP1, TRNP1, MED11, DLG5,
CERT1, SMYD4, PXMP2, CCAR2, TMX2, NUP37, INTS10, PNPLA5, UBE2D1, PLCH1, TMEM219, ISOC1, PTPDC1, PAQR6, FAM184A, ORAI1, MATR3, NARS1, RRP15, BNIPL, ATP6V0A4, PTX3, ZNF19, WDR17, CELF5,
KLC1, TINCR, NAT1, BAMBI, CUTA, ZNFX1, SORBS3, PF4, COMMD6, GTF2H1, TRA2A, CDC5L, MRPL2, TIPRL, ZSCAN26, ZNF331, RNF44, ECSIT, COPS6, ATP9B, GNPTAB, CCDC74B, CDC45, DYRK1B, CTNS,
PAXBP1, PARD6G
